Carbon Tetrachloride-3178 mg/kg in Saline-Rat-Liver-5d
Rattus norvegicus, Enrichr library DrugMatrix

Set type: genes differentially expressed in rat or human cells and tissues after a compound
Resource: https://ntp.niehs.nih.gov/drugmatrix/

Up-regulated or higher (310):
A2m, Abcb11, Acox2, Acsl4, Acsm2, Adh1c, Adh4, Adora3, Afg3l2, Auh, Aif1, Akap4, Akr1a1, Akr1c14, Akr1d1, Akr7a3, Aldh6a1, Anxa1, Anxa5, Aox1, Ap2m1, Apoa1, Apoa2, Apobec1, Apoc1,
Araf, Arf4, Arf5, Arl8b, Tat, Atp5f1c, Atp5mc2, Bach1, Bgn, Bri3, Bsg, Btf3, C1qa, C1qb, C1qbp, C1qc, C2, Canx, Capg, Ccl6, Cd36, Cd53, Cd63, Cd74, Cdkn2c,
Cept1, Cfl1, Cldn3, Clec4a3, Clic2, Cltc, Clu, Cnn3, Cnot8, Coa5, Col4a1, Col5a1, Col6a1, Col6a3, Copa, Cotl1, Cp, Cpt1a, Cr1l, Cstb, Ctla2a, Ctsd, Ctsh, Ctsl, Ctss,
Cyb5a, Cyp1a2, Cyp2c22, Cyp2c6, Cyp2e1, Cyp3a23-3a1, Cyp7a1, Dazap1, Dcn, Ddx27, Decr1, Dennd5a, Dnaja2, Dnajc9, Dpp7, Dsp, Dusp7, Dynll1, Eef1b2, Eif4a1, Eif5, Emc3, Enc1, Ephx1, Erlin1,
F5, Fabp4, Fads1, Fads2, Fkbp11, Flna, Fmo5, Fxyd2, Gda, Gdi2, Glmp, Glyatl2, Gnpnat1, Gpnmb, Gpx3, Grn, Grpel1, Gsta2, Gstp1, Gstt3, Gusb, Haao, Hacl1, Hand1, Hmga2,
Hmgb2, Hmgn1, Hmox1, Hnrnpf, Hnrnpk, Hp, Hpn, Hprt1, Hsd17b2, Icam1, Ifngr1, Igfbp2, Isyna1, Itgb1, Ivns1abp, Jade1, Kcna2, Kdelr2, Laptm5, Lcn2, Lgals1, Lgals3, Lgals3bp, Lilrb4, LOC120101643,
LOC679725, LOC685548, Lyz2, Mat1a, Mdh2, Mfge8, Mgat3, Mgp, Mif, Mpc1, Mrfap1, Mrpl9, Mrps12, Myadm, Myh9, Ncln, Ndufb11, Nedd4, Nipsnap1, Nlgn2, Nme2, Npc2, Npm1, Nr0b2, Nudt4,
Nupr1, Orm1, P4hb, Pabir1, Pcbp1, Pck1, Pcolce, Pdlim1, Pecr, Pemt, Perp, Pfdn1, Pgam1, Pgcka1, Plat, Pnpla2, Popdc2, Postn, Ppp1ca, Prdx4, Psmb4, Psmd2, Ptcd3, Rab5if, Rack1,
Rbp1, Reep6, Reln, Retreg1, RGD1561181, Rhoa, Rhoc, Rhog, Rnase4, Rnaset2, Rnf10, Rnf5, Rnh1, Rpl10, Rpl10a, Rpl12, Rpl23, Rpl29, Rpl32, Rpl39, Rpl6, Rps10, Rps11, Rps15, Rps17,
Rps19, Rps20, Rps3a, Rps6, Rps7-ps20, Rps8, Rpsa, Rrbp1, RT1-Da, RT1-DMb, S100a16, S100a4, Sdcbp, Sds, Sec11a, Sec11c, Selenof, Selenow, Serp1, Serpina10, Serpina7, Sert1, Sf3b2, Slc27a2, Slc2a2,
Slc38a3, Slc40a1, Slco1a1, Slpi, Smad5, Snrpel1, Snw1, Snx3, Snx5, Sparc, Spcs3, Spp1, Srd5a2, Srsf11, Srsf5, Ssr2, Ssr3, Stap2, Stat3, Stk10, Stmn1, Sult2a1, Tagln, Tagln2, Taldo1,
Tardbp, Tceal9, Tcp1, Thada, Tln1, Tmed10, Tmed2, Tmed9, Tmem14c, Tmem50a, Tnc, Tnf, Tpm4, Tpt1, Tspan3, Tubb4b, Tubb5, Txndc12, Tyrobp, Uba2, Ube2b, Ubl3, UGT1A6, Unc93b1, Uso1,
Vdac2, Vdac3, Vim, Wdr83os, Ybx3, Yipf1, Ywhag, Ywhah, Zeb1, Zfp36l2

Down-regulated or lower (290):
Bola1, Acsl1, Cope, Acly, Pgrmc2, Ibsp, Gucy1b2, Masp2, Hibadh, Sdhb, Psmb3, Apcs, Ndufb10, Ca3, Zfp36l1, Serping1, Mtarc1, Echdc1, Stac3, Cops9, Hsd17b6, Mrpl14, RGD1565157, Cox7b, Tmem205,
Itih4, Cyp3a18, Tmem150a, C4bpb, Acadvl, Dexi, Cpb2, Egfr, Fbp1, Fh, Aifm1, Herpud1, C18h18orf32, Mrpl52, Sult1e1, Acaa2, Rarres2, Idi1, Bkgd, Amfr, Ei24, Tbca, Timm8a1, Dus1l, Spp2,
Esd, Mogs, Lipc, Fmo1, Slc25a25, Cyp2c11, Ces1c, Hadh, Zfp36, Ciapin1, Cyp51, Phb2, Cavin3, Sigmar1, Gc, Txn1, Dgat2, Inmt, Fbxo9, Hsd3b7, Tars1, G6pc1, Ube2l6, Pigr, Psma5,
Acaa1b, Nrep, Abat, Mst1, Sdc2, Acss2, Osgin1, Tuba1b, Sc5d, Nit2, Ang, Fcna, Babam2, Depp1, Ugp2, Serpina3m, Aspg, Rnls, Selenbp1, Sdhd, Cmbl, Ndufs7, Dio1, Hao2, Map2k5,
Amacr, Tsc22d1, Avpr1a, Crem, Msmo1, Fahd1, Ppp1r3c, Pgrmc1, Xpo7, Ftcd, Txndc15, Glul, Asgr1, Sar1b, St3gal6, Vtn, Cyp2f4, C5h1orf50, Pex5, Atp5mf, G0s2, Cbs, Azgp1, Fos, Nt5e,
Tacr1, Ethe1, Tmbim6, Tmem134, Creg1, Ankrd13c, Dcaf4, Sccpdh, Rdh16, Ldha, Fabp7, Mcee, H1f0, Lcat, Wbp1l, Dlc1, Pon1, Cth, Otc, Sptbn1, Dab2ip, Cxcl12, Hikeshi, Papss2, Alas2,
Swi5, Slc46a1, Clpx, Cdo1, Tmem147, Mrps25, Gpat4, Dnase1l3, Tsku, Cd302, Slc25a30, Tram1, Cela1, Slc19a2, Atp5po, Ccnl1, Dhtkd1, Ndufb8, Raly, Dcxr, Fasn, Cideb, Pah, Kynu, Abcc6,
Adipor2, Hspa5, Rbis, Acadm, Ppa1, Dpys, Sub1, Itih3, Pgap6, Pdia3, Hrg, Tmem223, Apoa5, Apoe, Tmem256, Rida, Acadl, Retsat, HSD3B, Pgk1, Cyp4f6, Sephs2, Comt, Nsdhl, Bckdhb,
Serpina3c, Maob, Gamt, Psmb7, Nedd8, Acads, Fetub, Cxcl9, Aldh3a2, Ndufb7, Tst, Cpq, Gsta3, Isca2, Pxmp4, Agpat2, Psmg1, Selenop, Pklr, Ndufv2, Pmvk, Churc1, Ces1e, Ugt2b15, Pxmp2,
Btg2, Slc6a13, Psmc1, Scp2, Csad, Eef2, Atp5mc3, Sod1, Gck, Gne, Fabp1, C4bpa, Macrod1, RGD1565889, Slc22a7, Mgat4b, Ier2, Slc16a1, Pitpnb, Mal2, Alb, SULT1C1, Rcbtb2, Dmgdh, As3mt,
Alad, Inhbe, Baat, Adtrp, Mrpl15, Acat1, Grhpr, Shmt2, Ppcs, Klkb1, Prph, Fbxw5, Glod5, Ahcy, Ivd, Nit1, Insig2, Pacc1, Rdh7, Adhfe1, Urah, Cfi, Ldhal1, Atf3, Nr1h4,
Crot, Pnrc1, Commd5, Serpina11, Gbe1, Gckr, Pccb, Gars1, Enpep, Slc39a8, Gjb1, Ppdpf, Oaf, Gnmt, C9
